Gene set: CPC006 SNGM 6H-chemistry 2804-10.0
Species: Homo sapiens
Database: Enrichr library LINCS L1000 Chem Pert
Set type: genes differentially expressed after treatment with a drug or compound
Resource: https://clue.io/

Up-regulated or higher (111):
- BTG1 (BTG anti-proliferation factor 1)
- FAM234B (family with sequence similarity 234 member B)
- NREP (neuronal regeneration related protein)
- EML3 (EMAP like 3)
- POLG2 (DNA polymerase gamma 2, accessory subunit)
- HAVCR1 (hepatitis A virus cellular receptor 1)
- VAMP2 (vesicle associated membrane protein 2)
- MAP3K7CL (MAP3K7 C-terminal like)
- CLN5 (CLN5 lysosomal BMP synthase)
- MOG (myelin oligodendrocyte glycoprotein)
- MBNL1 (muscleblind like splicing regulator 1)
- CCL25 (C-C motif chemokine ligand 25)
- IRS4 (insulin receptor substrate 4)
- ASB4 (ankyrin repeat and SOCS box containing 4)
- PCLAF (PCNA clamp associated factor)
- ANKRD10 (ankyrin repeat domain 10)
- HSPH1 (heat shock protein family H (Hsp110) member 1)
- APEH (acylaminoacyl-peptide hydrolase)
- RITA1 (RBPJ interacting and tubulin associated 1)
- KCNA2 (potassium voltage-gated channel subfamily A member 2)
- MAP2K2 (mitogen-activated protein kinase kinase 2)
- CALM3 (calmodulin 3)
- HMGA2 (high mobility group AT-hook 2)
- LOXL1 (lysyl oxidase like 1)
- NR0B1 (nuclear receptor subfamily 0 group B member 1)
- PHGDH (phosphoglycerate dehydrogenase)
- PTK2B (protein tyrosine kinase 2 beta)
- AQP1 (aquaporin 1 (Colton blood group))
- BTD (biotinidase)
- HOMER2 (homer scaffold protein 2)
- DICER1 (dicer 1, ribonuclease III)
- ADRA2C (adrenoceptor alpha 2C)
- BLM (BLM RecQ like helicase)
- UBQLN2 (ubiquilin 2)
- ARF6 (ARF GTPase 6)
- SFRP1 (secreted frizzled related protein 1)
- HNF4G (hepatocyte nuclear factor 4 gamma)
- NR0B2 (nuclear receptor subfamily 0 group B member 2)
- EHD3 (EH domain containing 3)
- MIS18A (MIS18 kinetochore protein A)
- MT1G (metallothionein 1G)
- ASRGL1 (asparaginase and isoaspartyl peptidase 1)
- ITGB6 (integrin subunit beta 6)
- DTL (denticleless E3 ubiquitin protein ligase adapter)
- MELK (maternal embryonic leucine zipper kinase)
- HSP90B1 (heat shock protein 90 beta family member 1)
- CREM (cAMP responsive element modulator)
- GYG2 (glycogenin 2)
- UBE2C (ubiquitin conjugating enzyme E2 C)
- CAPN11 (calpain 11)
- CTSL (cathepsin L)
- FNBP1 (formin binding protein 1)
- CEP104 (centrosomal protein 104)
- ULK2 (unc-51 like autophagy activating kinase 2)
- UBE3B (ubiquitin protein ligase E3B)
- MTMR7 (myotubularin related protein 7)
- ABCA1 (ATP binding cassette subfamily A member 1)
- DTNA (dystrobrevin alpha)
- ERBIN (erbb2 interacting protein)
- VWA7 (von Willebrand factor A domain containing 7)
- ITGB5 (integrin subunit beta 5)
- NCR3 (natural cytotoxicity triggering receptor 3)
- HSPG2 (heparan sulfate proteoglycan 2)
- MEIS3P1 (Meis homeobox 3 pseudogene 1)
- ZNF586 (zinc finger protein 586)
- ERLIN1 (ER lipid raft associated 1)
- TBC1D1 (TBC1 domain family member 1)
- ABAT (4-aminobutyrate aminotransferase)
- IGF1R (insulin like growth factor 1 receptor)
- CCND2 (cyclin D2)
- TMEM258 (transmembrane protein 258)
- KIF5C (kinesin family member 5C)
- ATP1B2 (ATPase Na+/K+ transporting subunit beta 2)
- CENPC (centromere protein C)
- CDHR1 (cadherin related family member 1)
- ITGB1BP1 (integrin subunit beta 1 binding protein 1)
- DDT (D-dopachrome tautomerase)
- AAGAB (alpha and gamma adaptin binding protein)
- LAP3 (leucine aminopeptidase 3)
- PMS2P5 (PMS1 homolog 2, mismatch repair system component pseudogene 5)
- PTPRJ (protein tyrosine phosphatase receptor type J)
- P2RY13 (purinergic receptor P2Y13)
- EXT1 (exostosin glycosyltransferase 1)
- EDA (ectodysplasin A)
- HIBCH (3-hydroxyisobutyryl-CoA hydrolase)
- FTSJ3 (FtsJ RNA 2'-O-methyltransferase 3)
- RASL10A (RAS like family 10 member A)
- AP2S1 (adaptor related protein complex 2 subunit sigma 1)
- RER1 (retention in endoplasmic reticulum sorting receptor 1)
- SMC1A (structural maintenance of chromosomes 1A)
- VIPAS39 (VPS33B interacting protein, apical-basolateral polarity regulator, spe-39 homolog)
- OTOF (otoferlin)
- TAF4 (TATA-box binding protein associated factor 4)
- BSPRY (B-box and SPRY domain containing)
- VPS26C (VPS26 endosomal protein sorting factor C)
- LOX (lysyl oxidase)
- MYO1F (myosin IF)
- ANAPC5 (anaphase promoting complex subunit 5)
- ELAC2 (elaC ribonuclease Z 2)
- TBXA2R (thromboxane A2 receptor)
- RAD50 (RAD50 double strand break repair protein)
- ADRA1A (adrenoceptor alpha 1A)
- NUDT21 (nudix hydrolase 21)
- DVL1 (dishevelled segment polarity protein 1)
- NBR1 (NBR1 autophagy cargo receptor)
- PRPSAP2 (phosphoribosyl pyrophosphate synthetase associated protein 2)
- CASP6 (caspase 6)
- STK38 (serine/threonine kinase 38)
- CACNA1B (calcium voltage-gated channel subunit alpha1 B)
- NSUN6 (NOP2/Sun RNA methyltransferase 6)
- IL16 (interleukin 16)

Down-regulated or lower (126):
ZSCAN18, APC2, ZNF862, ASCL1, DNAJC6, COPE, NAV2, APOOL, CAST, ATP6V0A2, ZYX, ATP9A, ZZEF1, AOX1, ABHD5, ASPH, PMAIP1, PRKACA, NCK2, LINC00574, ASCC3, CTAGE11P, CHD3, CHKA, CHN2,
CCDC40, DCP1A, ELK4, CNTNAP1, CHRNG, ZNF821, HDAC6, BEND5, ZSCAN2, PTGS1, CRYZ, EYA2, ZNHIT3, DCC, LSR, ZNHIT6, TATDN2, DENR, DRD1, NTRK2, SNX13, CLEC11A, HLA-DMA, PTK2, CHCHD7,
ANK2, AP3S2, DNAJB1, DSCR4, GINS1, ZNF79, GPD2, ACO2, HBS1L, COPB2, IER3, LINC01565, APOC4, BTC, DPYD, EHMT1, CLUL1, NRSN2, PRB1, LHX2, ZSCAN12, FMO2, COL8A1, ESS2, BAHCC1,
SPAG7, CCL5, ASGR2, DSP, CD7, CALM1, STAT5B, GTSE1, ADCK2, NOSIP, EGFR, AP2S1, GNPAT, RUVBL1, DCPS, CCDC33, DCAF8, ZDHHC6, CDC14A, CCT8L2, HLA-DQB1, ALDH3B1, EPHX2, EXOSC2, NALF2,
GNAT1, DPT, CA4, RFX5, KDSR, ELK1, CD3E, CDC14B, ZNF83, ZNHIT2, ARID5B, ZSCAN16, CEP83, TP53BP1, DAXX, JMJD6, AP4E1, SMARCA4, ADM, CDK13, CARD10, DHRS2, ZNF783, CDKN2D, APBB2,
H4C4
